# BRD-A06276885_N-Benzylnaltrindole hydrochloride_SKB_24.0_h_10.0_um

Organism: Homo sapiens
Source: Harmonizome dataset LINCS L1000 CMAP Signatures of Differentially Expressed Genes for Small Molecules
Set type: small molecule perturbation
Association: gene-small molecule associations by differential expression of gene following small molecule perturbation
Measurement: gene expression by L1000 assay

Increased expression (31):
1060P11.3, ALCAM, BHLHE41, CBLB, CDH2, CYP51A1, DHCR24, EREG, FABP4, FADS1, H2AC6, HIP1, HMGCS1, INSIG1, LEPR, MLF1, MSMO1, NEBL, NEU1, NPC1, RAB11FIP1, RAMP1, RPL27A, RPS11, SCD,
SCGB2A2, SQLE, SRD5A1, TGM2, XPOT, ZNF652

Decreased expression (42):
NUSAP1, PFN2, CXCL10, PDGFRA, CCND2, GATA3, MMP9, HLA-DQA1, IGFBP2, GBP1, CLTB, MT1E, RANBP1, SLC6A8, COL1A2, GAGE3, IGFBP5, SEMA3C, CDC45, IFI27, CCL2, DCN, RRM2, CLC, ID1,
LOXL1, CDC20, SLC24A3, ADM, H2AX, MAGEA3, IGFBP3, UBE2C, CCN1, NRGN, ECM1, HLA-DQB1, CXCL9, S100A8, CDK1, FGFR3, NXN
